AB-14-QA30_0.1uM
Homo sapiens, Harmonizome dataset NIBR DRUG-seq U2OS MoA Box Gene Expression Profiles

Dose=0.1uM (Novartis)

Set type: drug perturbation
Association: gene-drug perturbation associations by differential expression of gene following drug perturbation
Measurement: gene expression by RNA-seq

Increased expression (1):
RPS18

Decreased expression (2):
- HNRNPDL (heterogeneous nuclear ribonucleoprotein D like)
- ZNF268 (zinc finger protein 268)
